Organism: Homo sapiens
Source: CM4AI KOLF21J CRISPRi Gene Perturbation Atlas, Harmonizome

Up-regulated genes (289):
ACLY, ACOT4, ACSM5, ACSM6, ADGRG1, ADTRP, AGT, AKAP12, AKAP9, AMOT, ANKK1, ANKRD62, ANXA6, AP3B1, APOA1, APOL1, ARFIP1, ARL13A, ASCL1, ATAD2, ATP5MC3, ATRAID, AWAT1, B4GALNT2, BCR,
BLMH, C10orf105, C11orf97, C6orf58, C8orf89, CABS1, CBX8, CC2D2B, CCDC154, CCHCR1, CCR6, CD48, CD80, CELA2B, CFAP418, CFAP97, CFHR3, CH25H, CIITA, CLDN3, CLTA, CMTM5, CNN3, CNOT10, CNR2,
CPB2, CREG1, CSF3R, CSNK2A3, CTXN2, CTXND1, CX3CL1, CXCL1, CYP2J2, CYS1, DCUN1D5, DDX53, DERL1, DNAJC5G, DPP9, DUSP29, DUXB, EIF3K, EMILIN1, ERFE, ERICH6B, ESPNL, F7, FAAP100, FAM13A,
FAM161B, FAM167A, FAM240A, FAM90A1, FBXO38, FCMR, FLRT3, FOSB, FOXP1, FRG2C, GALNT11, GAS1, GDF7, GIP, GJD4, GLB1L2, GMCL2, GOLGA6L9, GPR12, GPX1, GRIN2C, GRM7, GSTT2, GTSE1, H2AC25,
H2AC6, H2BK1, H3-7, H3C3, H4C12, HCRTR2, HERC5, HEXD, HNRNPH2, HNRNPH3, HOXD1, HSD17B10, HUS1B, ICAM4, IGIP, IHH, IL36B, IL5RA, IL6, IL9R, IMPG1, IMPG2, INHBA, IRGM, ITGAM,
ITK, KANTR, KAT5, KBTBD7, KCNA5, KCNJ8, KCNK3, KIF18A, KLRK1, LAIR1, LGALS12, LGALS2, LGALS4, LOC124906010, LPO, LRRC37A3, LYPD5, MAD2L1BP, MAMLD1, MAVS, METTL22, MFN2, MGP, MINDY4B, MIP,
MLANA, MMP12, MSANTD1, MSANTD5, MTERF2, MUC22, MUL1, MZB1, NAALAD2, NDUFA11, NFILZ, NIPAL4, NKX2-4, NMBR, NMUR2, NPIPA9, NT5C1A, NT5DC4, NUPR1, ODAM, OR52A5, OR52E5, OR5A1, OR7D2, PADI2,
PATE4, PCDHA3, PECAM1, PGR, PHB2, PHOSPHO1, PKD2L1, PLAC9, PNMA8C, POU2AF1, POU3F3, PRKAA2, PRKAG2, PRKRIP1, PROP1, PROX2, PROZ, PRSS55, PSD2, PSG9, PTGS1, PTGS2, PTH1R, RAD51D, RCAN2,
RFPL3, RNASE9, RNF216, RPAP3, RPS3A, RSPO4, RTBDN, RTF1, RTN4, RTRAF, RXFP2, RXFP4, SAA4, SACK1E, SAT1, SBSPON, SCARA5, SCGB2B2, SCN10A, SCNN1B, SCNN1G, SERPINA12, SH2B3, SLC10A5, SLC22A16,
SLC38A3, SLC38A8, SLC47A2, SLC6A1, SLC7A4, SLCO1B3, SMG5, SMIM17, SOST, SOX13, SPATA9, SPEGNB, SPINK14, SPMAP1, SPPL2A, SRI, SSB, STRIT1, SUN3, SYNPR, TACR2, TAFA3, TBCK, TCAP, TCEAL8,
TCF7L1, TECRL, TENM4, TESPA1, TFEC, TMCO2, TMEM100, TMEM140, TMEM272, TMEM65, TMPRSS4, TNNI1, TNS4, TPBGL, TRMT1L, TSR1, TUBB8B, TXNRD1, UBC, UQCC6, VMO1, VSIG10L2, VWC2L, WDR74, WFDC13,
WNT2, WNT7B, XKR3, ZBTB33, ZMYND10, ZNF208, ZNF283, ZNF593OS, ZNF768, ZNF880, ZNG1E, ZSCAN21, ZSCAN26, ZYX

Silenced gene: HNRNPU
